SA-1456576
Homo sapiens, Harmonizome dataset LINCS L1000 CMAP Chemical Perturbation Consensus Signatures

Set type: small molecule perturbation
Association: gene-small molecule associations by differential expression of gene following small molecule perturbation
Measurement: gene expression by L1000 assay

Increased expression (3):
RPS4Y1, TCEA2, DNMT1
